FABP5
Homo sapiens, Harmonizome dataset LINCS L1000 CMAP CRISPR Knockout Consensus Signatures

fatty acid binding protein 5 (psoriasis-associated). This gene encodes the fatty acid binding protein found in epidermal cells, and was first identified as being upregulated in psoriasis tissue. Fatty acid binding proteins are a family of small, highly conserved, cytoplasmic proteins that bind long-chain fatty acids and other hydrophobic ligands. FABPs may play roles in fatty acid uptake, transport, and metabolism. Polymorphisms in this gene are associated with type 2 diabetes. The human genome contains many pseudogenes similar to this locus.[provided by RefSeq, Feb 2011] (NCBI Entrez Gene Database, 2171)

Link: https://ncbi.nlm.nih.gov/gene/2171
Set type: gene perturbation
Association: gene-gene associations by differential expression of gene A following perturbation of gene B
Measurement: gene expression by L1000 assay

Increased expression (250):
RPS4Y1, KDM5D, EIF1AY, GREM1, DDX3Y, CA2, WDR7, TFF1, CXCL14, ACKR3, ADO, IFRD2, CPE, DEGS1, MX1, SDC1, NPTX2, HS2ST1, NVL, GALNT6, ANPEP, HTRA1, FCGBP, COL10A1, PEG3,
RAP1GAP2, BPHL, NSG1, PROM1, FST, TWIST1, BEX4, THBS2, LGALS13, TSPYL5, MAT2A, PAN2, LYZ, LGALS4, NMU, AZGP1, AOX1, ZFPM2, DPP4, PLN, NT5E, POLR2I, STK10, VNN1, PCSK1N,
PRKAR2B, CERS6, SPARC, ARID4A, COMP, MARCKSL1, PLIN2, IPO13, COLEC12, TSPAN4, IFI44, IFI6, PLXNC1, AHR, ALDOA, USP9Y, HSD11B2, CASP10, GMDS, TUBB2B, PDZK1IP1, LCP1, PDGFRL, DKK3, MX2,
PTPRE, CLIP2, SSPN, MDK, GAS1, WLS, SCG5, DDX60, PTGER2, IRF7, COL3A1, CLTB, DBN1, BLTP2, SCGB2A2, BID, PLXNB2, LGALS2, DCN, IRAK3, CD300A, CDKN2C, TGFB1, TMT1A, PRKD1,
CRABP2, FSCN1, SHOX2, ZNF395, RNF144A, DIRAS3, INHBB, MYCL, PLAT, LSP1, TCIRG1, LST1, PIEZO1, MUC4, COXFA4L2, MYBL2, MMP3, ARMCX1, EMP2, EPYC, FXYD6, SLC4A4, ITGA4, GSTM3, DAP,
TMEM45A, DPEP1, ISYNA1, MYO1D, NID2, GRB7, UGT2B28, RNF128, PITPNC1, SYBU, NRN1, PKP2, FGL2, SPRED2, PXDN, S100A8, AHNAK2, SCUBE2, TCEAL2, TNIP1, AURKB, KIAA0930, CRIP2, CD36, C1orf115,
RFNG, FBP1, FABP4, HLA-DQA1, F2RL1, GUSB, LEFTY1, ALDOB, LAMP5, MFAP5, RIPK4, GSDMB, WTAP, PLPBP, MATN2, CALML3, THEMIS2, GUCY1A1, CLIC1, EIF3G, PID1, IFIT1, LRP4, CES1, JUP,
CEACAM5, CASP1, PPT1, TTTY15, DDX11, FBLN2, ATP1A1, PCK1, UCHL3, IVNS1ABP, GRAMD1C, GUK1, SLC43A3, NDRG1, DCXR, LY6E, ECH1, ANGPT2, RNF138, FMO1, ITM2C, HMGA1, MUC2, EFEMP2, SRPX,
PAFAH1B3, PLA2G12A, ENPEP, WNT5A, SHB, CSK, DGKZ, SLC1A1, TNFSF4, SERPINB6, SPINT1, ARNT2, IFIH1, EIF4EBP1, LRRC15, DNAJA3, PDZD2, ISG15, UBE2L6, EPHB4, TCF21, TMEM176B, TLN1, LCN2, ANGPTL2,
TP53, IFITM3, PDZRN3, MME, SLC39A14, RSBN1, BCKDK, RUVBL1, CHST15, GPR137B, MVP, TYRP1, CLDN3, ECM2, PMM2, GRP, JAG2, DDAH2, SCNN1A, TSPAN8, HSPA13, TNFAIP6, THY1, ATP2A3, SLC3A1

Decreased expression (248):
XIC, DKK1, CLU, SMC1A, CXCL13, CHAC1, RHOB, FIS1, TGM2, GRIA2, ARL4A, CSRP3, SSX1, ASNS, TLR4, SIRT3, HPGD, GNA11, AKR1B10, GNAS, COL4A5, PUDP, MAP7, AIM2, HP,
GPRC5A, PLPP1, DRC9, USP9X, MS4A3, IRS2, FKBP11, CKS2, HSPB1, EREG, MAGEA12, FGA, FGG, SLC7A11, AKAP7, CPA3, MAGEA3, EGR1, RDX, PCLAF, MYOF, STC2, ATP6V1D, CNOT4, ENPP2,
NAV3, EFNB2, SCGB1A1, IGF2BP3, KDM6A, S100P, MID1, PLTP, ELL2, C4BPA, CST7, STAT3, SPRR3, SFTPD, IKBKE, ALDH1A1, ELANE, OFD1, SRSF1, HSPB8, PERP, FOLR1, APOBEC3B, RRS1, AKR1C2,
NLRP2, C1S, TNFSF10, KMT5B, QDPR, SLC27A2, TBL1X, LAPTM4B, TRIM32, ST3GAL5, PALLD, PFN2, CHI3L2, PTGDS, PBX1, MAGED1, EIF1AX, HACD1, EIF2S3, IL18, TPD52L1, DCBLD2, ENTREP1, GZMA, SYT1,
CADM1, EFHD1, TYMS, SPIB, IGFBP2, NPY, SNAP25, SFTPB, MAGEA1, MYBPC1, CTSG, GPATCH8, TRIM37, ANXA1, CD59, LITAF, UBE2H, PPP1R3C, PIK3C2A, SLPI, CPD, ATP5MF, AGT, GSN, STX6,
AKR1C3, NEK7, AQP4, REEP5, GCLC, KRT18, TACSTD2, SFTPC, SH2D2A, NES, AGR2, UXT, EIF5B, CXCL2, ANXA5, HOXA11, PIR, PPP4R3A, TGFBR2, ODC1, ID1, EIF4G1, PRNP, TCAF1, SCRG1,
CHD7, DNMBP, LRRN3, HDDC2, RPS26, EFR3A, PRDX1, SIAH2, NNT, S100A11, TTN, MGST3, AVPI1, ABCC4, CETN2, DNASE2, WIF1, PKIA, MTCL1, IRF4, MAGEB2, CNN3, ZBTB38, SCARB2, ORM1,
SPTBN1, PDE4D, TENT5A, CPB1, YWHAH, RNF6, ZFAND5, HSPA1A, MET, TMPRSS11E, ATP6V1C1, COG7, BCAT1, PLK2, ZRSR2, TAF15, ROPN1B, LAG3, HSPD1, RBBP7, RHOBTB3, DPP8, ARL6IP5, ALOX5AP, IL2RB,
NMNAT2, ADGRE1, BASP1, ZBTB35, KDM5C, ASB9, SIK1, AKR1C1, UGCG, CCR7, GSTP1, RAD23B, PGC, SLC39A6, VSIG4, PSMC2, COX7B, PRKCZ, NUDT9, PHACTR2, NTS, GYG2, KRT17, C1QB, S100A10,
HMBOX1, FUCA1, WNK1, GEM, CHST11, CCNA2, LEF1, RELB, WASL, DSTN, INPP4B, EPAS1, COMMD10, TGFB2, GALNT14, STAM, CHPT1, UBB, KBTBD11, BIN1, BAG2, PSAT1, BDNF
